Organism: Homo sapiens
Source: Harmonizome dataset CMAP Signatures of Differentially Expressed Genes for Small Molecules
Set type: small molecule perturbation
Association: gene-small molecule associations by differential expression of gene following small molecule perturbation
Measurement: gene expression by microarray

Increased expression (96):
ABL2, ACO2, ADAM8, ALDH3B2, AMT, ARHGEF4, B3GNT2, B9D1, BCL2L1, BCL6, CCL27, CCNG2, CD300C, CEACAM6, CEP68, CHRNB1, CLEC11A, COL21A1, CPED1, CUX2, DALRD3, DBH, DBT, EIF1AY, EIF4EBP2,
ELK1, EPB41L5, EPN1, ETV1, ETV7, F3, FDPS, FLI1, FLT4, FSD1, FUT6, GADD45B, GART, GHRHR, GIP, GLYR1, GPATCH4, GRPR, GRSF1, HLA-DQB2, HNF4A, HR, ICAM1, INO80B, IPO8,
ITGA2B, ITGB3, KALRN, KRT6B, LOC729164, LTB, LYL1, MED14, MET, MSR1, NEAT1, NF1, NOP14-AS1, NR4A1, NUFIP1, OLFM1, PBX2, PCM1, PCSK6, PDIA2, PEX26, PHF3, PLAAT2, PRKAR2A, PRKCA,
PTGDS, QPCT, QTGAL, RAD23B, SCAMP1, SCD, SELL, SERHL2, SLC2A8, SMARCA2, SPAG6, SPOCK3, SYTL2, TAP2, TASL, TMED2, TSPAN32, UGT8, UPK3B, YY1, ZNF747

Decreased expression (99):
IMPACT, SLC8B1, H2AC11, MFSD11, COQ6, ECM1, PMF1, TMEM254, GLCE, HSPA4L, LRFN3, HS1BP3, P3H4, HIRIP3, ME3, CHUK, VWA1, PDZD2, ACADS, NOD1, NALF1, DENND4A, PRR7, EPN3, EVA1B,
IGSF3, KIAA0319L, GRAMD4, PIN1, PAIP2B, PECR, GNAI1, FANCF, HAUS6, TOPORS, ARHGAP5, PIM1, ANKRD13C-DT, PTBP2, FAAP100, PRKRIP1, DENND4C, SPC25, MAP3K14, GPATCH1, STEEP1, C1orf115, ABCC5, SLC46A3, DYRK3,
SYNC, ATP11B, STIM1, MYBL2, WDR13, MT1H, PTK6, JAM3, ZNF112, H1-4, GAB2, SEMA4A, RAB4B, SGTA, DMXL1, ZFYVE16, KIRREL1, ACTN4, TK1, SMPD2, TRMU, SP140L, DEF6, NDE1, H1-10,
CNN2, CYP27A1, NDC80, RNF31, TMCC2, COPS7B, ALDH3A1, EN2, NR1H3, MED24, UBXN6, NUP62CL, ADAT1, TINAGL1, HLA-J, TMEM127, RMND1, GMEB1, TSNAX, C17orf75, TH, WDR18, SEC16A, PPP2R3B

Gene set: BAS-012416453-6876
